CPC006 SKMEL28 6H-BRD-K25737009-40.0
Homo sapiens, Enrichr library LINCS L1000 Chem Pert

Set type: genes differentially expressed after treatment with a drug or compound
Resource: https://clue.io/

Up-regulated or higher (99):
- DGCR11 (DiGeorge syndrome critical region gene 11)
- ALG8 (ALG8 alpha-1,3-glucosyltransferase)
- ABCA5 (ATP binding cassette subfamily A member 5)
- CCL25 (C-C motif chemokine ligand 25)
- NOX4 (NADPH oxidase 4)
- ODR4 (odr-4 GPCR localization factor homolog)
- HNF4G (hepatocyte nuclear factor 4 gamma)
- ZSCAN12 (zinc finger and SCAN domain containing 12)
- ZNF93 (zinc finger protein 93)
- DUSP5 (dual specificity phosphatase 5)
- HSPH1 (heat shock protein family H (Hsp110) member 1)
- PTPRF (protein tyrosine phosphatase receptor type F)
- TJAP1 (tight junction associated protein 1)
- STX1A (syntaxin 1A)
- MELK (maternal embryonic leucine zipper kinase)
- RFX1 (regulatory factor X1)
- ULK2 (unc-51 like autophagy activating kinase 2)
- ZP2 (zona pellucida glycoprotein 2)
- UTP14A (UTP14A small subunit processome component)
- WASHC3 (WASH complex subunit 3)
- PLSCR2 (phospholipid scramblase 2)
- EIF4B (eukaryotic translation initiation factor 4B)
- COQ8A (coenzyme Q8A)
- CORO1A (coronin 1A)
- LIMCH1 (LIM and calponin homology domains 1)
- ATP1B1 (ATPase Na+/K+ transporting subunit beta 1)
- RFPL2 (ret finger protein like 2)
- NPHP4 (nephrocystin 4)
- ZNHIT1 (zinc finger HIT-type containing 1)
- ZPBP (zona pellucida binding protein)
- HLA-DRB4 (major histocompatibility complex, class II, DR beta 4)
- TBC1D1 (TBC1 domain family member 1)
- PLK1 (polo like kinase 1)
- MLEC (malectin)
- AQP1 (aquaporin 1 (Colton blood group))
- P4HA2 (prolyl 4-hydroxylase subunit alpha 2)
- CNOT6 (CCR4-NOT transcription complex subunit 6)
- UBE2C (ubiquitin conjugating enzyme E2 C)
- ZZEF1 (zinc finger ZZ-type and EF-hand domain containing 1)
- NREP (neuronal regeneration related protein)
- KLHL26 (kelch like family member 26)
- TAF1A (TATA-box binding protein associated factor, RNA polymerase I subunit A)
- ZNRF4 (zinc and ring finger 4)
- ZYX (zyxin)
- IGHM (immunoglobulin heavy constant mu)
- FBXL12 (F-box and leucine rich repeat protein 12)
- EAF2 (ELL associated factor 2)
- ZNF839 (zinc finger protein 839)
- CEP104 (centrosomal protein 104)
- MAGI1 (membrane associated guanylate kinase, WW and PDZ domain containing 1)
- PTK2B (protein tyrosine kinase 2 beta)
- BSPRY (B-box and SPRY domain containing)
- UBQLN2 (ubiquilin 2)
- SIRT3 (sirtuin 3)
- EI24 (EI24 autophagy associated transmembrane protein)
- C5 (complement C5)
- ADRA2A (adrenoceptor alpha 2A)
- APOOL (apolipoprotein O like)
- CACNG4 (calcium voltage-gated channel auxiliary subunit gamma 4)
- DICER1 (dicer 1, ribonuclease III)
- ZNF586 (zinc finger protein 586)
- DDX19A (DEAD-box helicase 19A)
- CDC40 (cell division cycle 40)
- RNASEH2A (ribonuclease H2 subunit A)
- SLC29A1 (solute carrier family 29 member 1 (Augustine blood group))
- ADH5 (alcohol dehydrogenase 5 (class III), chi polypeptide)
- DNTTIP2 (deoxynucleotidyltransferase terminal interacting protein 2)
- GK2 (glycerol kinase 2)
- ADGRE5 (adhesion G protein-coupled receptor E5)
- IL17RC (interleukin 17 receptor C)
- ELF5 (E74 like ETS transcription factor 5)
- PHGDH (phosphoglycerate dehydrogenase)
- POLR1HASP (POLR1H antisense, pseudogene)
- FOXC2 (forkhead box C2)
- MVB12B (multivesicular body subunit 12B)
- ZZZ3 (zinc finger ZZ-type containing 3)
- AOX1 (aldehyde oxidase 1)
- HOMER2 (homer scaffold protein 2)
- NABP1 (nucleic acid binding protein 1)
- CCND2 (cyclin D2)
- CDH3 (cadherin 3)
- AURKA (aurora kinase A)
- ZNF84 (zinc finger protein 84)
- ABCA6 (ATP binding cassette subfamily A member 6)
- COPZ2 (coat protein complex I subunit zeta 2)
- ZRSR2 (zinc finger CCCH-type, RNA binding motif and serine/arginine rich 2)
- NR0B2 (nuclear receptor subfamily 0 group B member 2)
- CLIP1 (CAP-Gly domain containing linker protein 1)
- HEMK1 (HemK methyltransferase 1, mitochondrial release factors N(5)-glutamine)
- AK2 (adenylate kinase 2)
- RAD50 (RAD50 double strand break repair protein)
- CTBP2 (C-terminal binding protein 2)
- HSP90B1 (heat shock protein 90 beta family member 1)
- SLC30A10 (solute carrier family 30 member 10)
- RETSAT (retinol saturase)
- STK38 (serine/threonine kinase 38)
- CHMP4A (charged multivesicular body protein 4A)
- PLXDC1 (plexin domain containing 1)
- ZSCAN16 (zinc finger and SCAN domain containing 16)

Down-regulated or lower (45):
ABHD2 ADAM3A ADCK2 ADCY2 ADD3 APIP ARMC9 ATF5 ATP8B2 ATXN7L1 BLNK BLOC1S1 BPIFA1 BUB1 CACNA1I CACNA2D1 CACNB1 CCDC33 CCNB1 CEP85 CLSTN1 CRB1 DEPDC5 EDDM3B ELP4
FRS2 FSD1 GABBR1 GCNT3 GOLPH3 GPRASP3 GUSBP11 HCN2 HEBP2 HESX1 IDE NGRN PGM1 RAB27A RMC1 SBSPON SLC2A6 SLC35F6 STAT5B TMEM255A
